# chlorhexidine-1525

Organism: Homo sapiens
Source: Enrichr library Old CMAP
Set type: genes differentially expressed after treatment with a drug or compound
Resource: http://www.broadinstitute.org/cmap/

Up-regulated or higher (100):
- DDIT4 (DNA damage inducible transcript 4)
- MT1F (metallothionein 1F)
- TBXT (T-box transcription factor T)
- SPPL2B (signal peptide peptidase like 2B)
- FGF13 (fibroblast growth factor 13)
- DHX34 (DExH-box helicase 34)
- ANXA2P3 (annexin A2 pseudogene 3)
- RPS4Y1 (ribosomal protein S4 Y-linked 1)
- DNAAF1 (dynein axonemal assembly factor 1)
- PSG3 (pregnancy specific beta-1-glycoprotein 3)
- PMAIP1 (phorbol-12-myristate-13-acetate-induced protein 1)
- IFNAR1 (interferon alpha and beta receptor subunit 1)
- YIPF2 (Yip1 domain family member 2)
- TRIB3 (tribbles pseudokinase 3)
- ELOVL5 (ELOVL fatty acid elongase 5)
- RASIP1 (Ras interacting protein 1)
- ENOX2 (ecto-NOX disulfide-thiol exchanger 2)
- CFLAR (CASP8 and FADD like apoptosis regulator)
- HCFC1 (host cell factor C1)
- IRF4 (interferon regulatory factor 4)
- ZNF573 (zinc finger protein 573)
- CSF1 (colony stimulating factor 1)
- HAND1 (heart and neural crest derivatives expressed 1)
- CEBPB (CCAAT enhancer binding protein beta)
- SCN10A (sodium voltage-gated channel alpha subunit 10)
- ZNF407 (zinc finger protein 407)
- FHL1 (four and a half LIM domains 1)
- BAIAP3 (BAI1 associated protein 3)
- MYCNOS (MYCN opposite strand)
- MT1X (metallothionein 1X)
- KMT2A (lysine methyltransferase 2A)
- GLRA3 (glycine receptor alpha 3)
- SLC34A2 (solute carrier family 34 member 2)
- ZNF365 (zinc finger protein 365)
- RBM34 (RNA binding motif protein 34)
- PLEKHS1 (pleckstrin homology domain containing S1)
- RNF144A (ring finger protein 144A)
- CDK18 (cyclin dependent kinase 18)
- IL22 (interleukin 22)
- MT1HL1 (metallothionein 1H like 1)
- LIG3 (DNA ligase 3)
- ADPRM (ADP-ribose/CDP-alcohol diphosphatase, manganese dependent)
- POLL (DNA polymerase lambda)
- A1CF (APOBEC1 complementation factor)
- TTC28 (tetratricopeptide repeat domain 28)
- TMEM242 (transmembrane protein 242)
- RNF126P1 (ring finger protein 126 pseudogene 1)
- SKAP1 (src kinase associated phosphoprotein 1)
- MT1H (metallothionein 1H)
- LMO4 (LIM domain only 4)
- CHRNB2 (cholinergic receptor nicotinic beta 2 subunit)
- SLC7A11 (solute carrier family 7 member 11)
- HOXC4 (homeobox C4)
- MCF2L (MCF.2 cell line derived transforming sequence like)
- ABCA1 (ATP binding cassette subfamily A member 1)
- QTGAL (queuosine-tRNA galactosyltransferase)
- CHAC1 (ChaC glutathione specific gamma-glutamylcyclotransferase 1)
- F9 (coagulation factor IX)
- RAB2A (RAB2A, member RAS oncogene family)
- SLC30A1 (solute carrier family 30 member 1)
- NUPR1 (nuclear protein 1, transcriptional regulator)
- ATF3 (activating transcription factor 3)
- MT1E (metallothionein 1E)
- ZNF862 (zinc finger protein 862)
- LHX2 (LIM homeobox 2)
- DDIT3 (DNA damage inducible transcript 3)
- TBC1D2 (TBC1 domain family member 2)
- MT2A (metallothionein 2A)
- FXR2 (FMR1 autosomal homolog 2)
- CRYGC (crystallin gamma C)
- MTMR3 (myotubularin related protein 3)
- THEMIS2 (thymocyte selection associated family member 2)
- INHBE (inhibin subunit beta E)
- VEGFA (vascular endothelial growth factor A)
- INPP4A (inositol polyphosphate-4-phosphatase type I A)
- RNF122 (ring finger protein 122)
- H1-3 (H1.3 linker histone, cluster member)
- LBP (lipopolysaccharide binding protein)
- SLCO2A1 (solute carrier organic anion transporter family member 2A1)
- ABCA7 (ATP binding cassette subfamily A member 7)
- KRT83 (keratin 83)
- LEPR (leptin receptor)
- KLF9 (KLF transcription factor 9)
- MT1G (metallothionein 1G)
- ZNF606 (zinc finger protein 606)
- ADRA1B (adrenoceptor alpha 1B)
- ADAP2 (ArfGAP with dual PH domains 2)
- ZSWIM1 (zinc finger SWIM-type containing 1)
- FUS (FUS DNA/RNA binding protein)
- TSC22D3 (TSC22 domain family member 3)
- S100A8 (S100 calcium binding protein A8)
- TAPBP (TAP binding protein)
- SLC1A4 (solute carrier family 1 member 4)
- SCAND2P (SCAN domain containing 2 pseudogene)
- CDHR2 (cadherin related family member 2)
- CLEC3B (C-type lectin domain family 3 member B)
- MLN (motilin)
- PRX (periaxin)
- CEP164 (centrosomal protein 164)
- LMAN1 (lectin, mannose binding 1)

Down-regulated or lower (100):
- AOX1 (aldehyde oxidase 1)
- RPS6KA4 (ribosomal protein S6 kinase A4)
- CGA (glycoprotein hormones, alpha polypeptide)
- EPHA2 (EPH receptor A2)
- ANKRD2 (ankyrin repeat domain 2)
- HERC5 (HECT and RLD domain containing E3 ubiquitin protein ligase 5)
- CNNM1 (cyclin and CBS domain divalent metal cation transport mediator 1)
- TRAPPC14 (trafficking protein particle complex subunit 14)
- ADGRE5 (adhesion G protein-coupled receptor E5)
- CYP26A1 (cytochrome P450 family 26 subfamily A member 1)
- STRA6 (signaling receptor and transporter of retinol STRA6)
- TLR5 (toll like receptor 5)
- PLA2G3 (phospholipase A2 group III)
- VWA1 (von Willebrand factor A domain containing 1)
- CDKL3 (cyclin dependent kinase like 3)
- ZNF747 (zinc finger protein 747)
- UNC93B1 (unc-93B1 regulator of TLR signaling)
- CTSF (cathepsin F)
- MTA2 (metastasis associated 1 family member 2)
- ZNF816 (zinc finger protein 816)
- NKX3-2 (NK3 homeobox 2)
- FGGY (FGGY carbohydrate kinase domain containing)
- RTL10 (retrotransposon Gag like 10)
- ZNF432 (zinc finger protein 432)
- SLC2A6 (solute carrier family 2 member 6)
- FAM131A (family with sequence similarity 131 member A)
- MIR22HG (MIR22 host gene)
- LRCH1 (leucine rich repeats and calponin homology domain containing 1)
- HYAL2 (hyaluronidase 2)
- PCDHB3 (protocadherin beta 3)
- HSPA2 (heat shock protein family A (Hsp70) member 2)
- MAGEF1 (MAGE family member F1)
- FASTKD5 (FASTK mitochondrial RNA regulator 5)
- PDZD8 (PDZ domain containing 8)
- VEGFB (vascular endothelial growth factor B)
- QSER1 (glutamine and serine rich 1)
- RANBP17 (RAN binding protein 17)
- PLEKHG6 (pleckstrin homology and RhoGEF domain containing G6)
- LRIG1 (leucine rich repeats and immunoglobulin like domains 1)
- ERCC6L (ERCC excision repair 6 like DNA helicase)
- NCS1 (neuronal calcium sensor 1)
- IPO8 (importin 8)
- TBC1D17 (TBC1 domain family member 17)
- HSPA1L (heat shock protein family A (Hsp70) member 1 like)
- ELOVL4 (ELOVL fatty acid elongase 4)
- LGALS4 (galectin 4)
- BMP4 (bone morphogenetic protein 4)
- ZNF276 (zinc finger protein 276)
- ERN2 (endoplasmic reticulum to nucleus signaling 2)
- PRSS16 (serine protease 16)
- UPP1 (uridine phosphorylase 1)
- ZNF76 (zinc finger protein 76)
- GSTA4 (glutathione S-transferase alpha 4)
- MATK (megakaryocyte-associated tyrosine kinase)
- DNMT3A (DNA methyltransferase 3 alpha)
- SUV39H2 (SUV39H2 histone lysine methyltransferase)
- SLC31A2 (solute carrier family 31 member 2)
- GRPR (gastrin releasing peptide receptor)
- PITPNM1 (phosphatidylinositol transfer protein membrane associated 1)
- MVP (major vault protein)
- RIGI (RNA sensor RIG-I)
- MUC3A (mucin 3A, cell surface associated)
- RECQL4 (RecQ like helicase 4)
- SNAPC2 (small nuclear RNA activating complex polypeptide 2)
- LY6G5C (lymphocyte antigen 6 family member G5C)
- SULT4A1 (sulfotransferase family 4A member 1)
- ITGA3 (integrin subunit alpha 3)
- SLC25A23 (solute carrier family 25 member 23)
- CHML (CHM like Rab escort protein)
- GID4 (GID complex subunit 4 homolog)
- ZNF74 (zinc finger protein 74)
- IFT140 (intraflagellar transport 140)
- F3 (coagulation factor III, tissue factor)
- LOC100288640
- MAP1S (microtubule associated protein 1S)
- RAB3A (RAB3A, member RAS oncogene family)
- NPIPB3 (nuclear pore complex interacting protein family member B3)
- FBXL6 (F-box and leucine rich repeat protein 6)
- NALF2 (NALCN channel auxiliary factor 2)
- GMPR (guanosine monophosphate reductase)
- MAST3 (microtubule associated serine/threonine kinase 3)
- NIPAL2 (NIPA like domain containing 2)
- STARD5 (StAR related lipid transfer domain containing 5)
- LIN7B (lin-7 cell polarity scaffold B)
- P2RY6 (pyrimidinergic receptor P2Y6)
- CORO7 (coronin 7)
- HEY2 (hes related family bHLH transcription factor with YRPW motif 2)
- PLEKHB1 (pleckstrin homology domain containing B1)
- NOCT (nocturnin)
- TFF2 (trefoil factor 2)
- TMCC2 (transmembrane and coiled-coil domain family 2)
- ARC (activity regulated cytoskeleton associated protein)
- HPS6 (HPS6 biogenesis of lysosomal organelles complex 2 subunit 3)
- C1orf159 (chromosome 1 open reading frame 159)
- ZBTB22 (zinc finger and BTB domain containing 22)
- FAM30A (family with sequence similarity 30 member A)
- B4GALNT1 (beta-1,4-N-acetyl-galactosaminyltransferase 1)
- NKAIN1 (sodium/potassium transporting ATPase interacting 1)
- PDPR (pyruvate dehydrogenase phosphatase regulatory subunit)
- ALG12 (ALG12 alpha-1,6-mannosyltransferase)
